Organism: Homo sapiens
Source: Enrichr library L1000 Kinase and GPCR Perturbations
Set type: genes differentially expressed after knockdown, knockout, mutation or overexpression of the named gene
Resource: https://clue.io/

Up-regulated or higher (300):
ABCA2, ABHD6, ACR, ADAM18, ADCYAP1R1, ADGRB3, ADRA1D, AGO4, AGTR2, ALPI, AMOT, ANKRD34C, ANKS1B, AP4E1, ARL15, ARSD, ASCL2, ASIC3, ATP2B2, ATP2B3, AVPR1A, B3GALT1, B3GALT5, B9D2, BAIAP2L2,
BEAN1, BTBD18, BTRC, C3orf36, CACNA1E, CACNA1G, CACNG1, CAPN11, CASQ1, CCL25, CDH20, CDKL5, CDKN2A-AS1, CERNA1, CFAP74, CHRNB4, CHST5, CMA1, CMKLR2, CNTN5, CNTNAP3B, COQ8B, CSHL1, CTAGE11P, CTIF,
CYLC1, CYLC2, DAPP1, DCAF1, DELEC1, DGCR5, DHRS7, DIAPH2-AS1, DKFZP434C153, DRD3, EDA, EEF1A2, EIF4A2, EIF4G3, EPHA5, EPM2A, ESRRB, FAM135A, FN3K, FNDC11, FOXD3, FOXN3-AS2, FSCN2, GABRA6, GAD2,
GAPDH, GARNL3, GCM1, GFOD3P, GH2, GHRHR, GMEB2, GNAT3, GNRHR, GOLGA8G, GP6, GPATCH4, GPR135, GPX5, GRID2, GRIN2B, GRM7, GSG1, GTPBP10, HCN4, HCRT, HES2, HEXA-AS1, HMGCS1, HNF4G,
HNRNPH1, HOXA6, HPS1, HR44, HRC, HRH4, HS3ST3B1, HSD3B1, HTR1A, HTR4, HYDIN, IDI2-AS1, IFNA1, IFNA2, IGHG1, IL17A, INTS15, IRS4, ITGB1, KAT6A, KCNJ13, KDM4A, KIR3DL1, KNL1, KRT35,
KRTAP2-4, KRTAP4-7, KRTAP9-9, KXD1, LAMB4, LCOR, LDHAL6B, LINC00574, LINC00588, LINC00837, LINC01587, LINC03124, LOC100093698, LOC100127886, LOC100131298, LOC100287387, LOC100287483, LOC647070, LOC92249, LPCAT3, LRIT1, LYZL6, MAGEB3, MAGEC3, MAPK8IP3,
MCF2, MCF2L2, MEP1B, MORC1, MRPS18C, MSH4, MTMR10, MTNR1A, MTRF1L, MYH15, NCR2, NPHP1, NPVF, NPY2R, NR5A1, OLFML1, OPRK1, OPRM1, OR10H2, OR2B2, OR2C1, OR2F2, OR2W1, OR7A10, OR7E19P,
OSGIN2, OVOL1, P2RX6, PAPOLB, PATJ, PCDH11Y, PCDHGC3, PCNX2, PCSK7, PDE4C, PDE6C, PITPNM3, PIWIL1, PKD2L2, PLA2R1, PLSCR2, PMS2P4, POU1F1, PPBPP2, PPP1R3A, PRDM9, PRKCE, PRKN, PRO2964, PSG1,
PSORS1C1, PTPN21, RALGDS, RAVER2, RBM12B-AS1, RBM26, RBMXL2, RPA4, RPL17, RPL35A, RPL7, RPS14, RPS28, RPS2P45, RRN3P1, RXFP3, SCAND2P, SCIN, SCN11A, SCTR, SH2D3A, SIRT4, SLC10A2, SLC12A4, SLC25A30,
SLC25A42, SLC25A6, SLC4A10, SLC5A5, SLC6A5, SMAD5-AS1, SP4, SPAM1, SPATA31F2P, SPICE1, SPTLC3, SQSTM1, SYDE1, TAAR2, TACR1, TAS2R13, TAS2R14, TAS2R7, TCL6, TEF, TEX12, TEX15, TEX41, THPO, TIAM2,
TMC7, TMEM74B, TNKS, TNR, TP53I11, TRAV8-3, TRDN, TRPC3, TRPC5, TRPC6, TRPM1, TRPM6, TSBP1, TSGA10, TTC22, UBC, UBQLN3, UBXN1, ULK4, UNC93A, USP29, VENTXP1, VPS13A, VPS13B, VPS13C,
VPS53, WNT6, WRNIP1, XCR1, ZC3H15, ZIC4, ZNF112, ZNF154, ZNF234, ZNF235, ZNF263, ZNF3, ZNF343, ZNF355P, ZNF407, ZNF460, ZNF471, ZNF549, ZNF550, ZNF701, ZNF770, ZNF780B, ZNF81, ZPBP, ZSCAN32

Down-regulated or lower (300):
MKI67, SIRT5, ZCCHC4, SEC23IP, RRP7A, CNGB1, CINP, TM9SF1, WASHC5, TP73, EEF1A1, GCDH, GCAT, SMARCD2, RPS24, CYRIB, RSPH14, GOLGA2P5, WDR25, MIF, OSGEPL1, GTPBP8, APAF1, C14orf93, RPS15A,
PPIL2, PLK4, SMC2, HGC6.3, CGREF1, FANCC, KIF20B, IRF5, POLDIP3, KCNH4, IFNAR2, CYP2R1, SSR1, COQ3, RPLP1, AURKA, SLC39A9, PSME1, LMAN1L, HSPB1, L2HGDH, TMCO6, PTTG3P, GINS3, FARS2,
ESPL1, RPS15, AP1B1, HRH2, CHAF1B, E2F8, MLX, RPL9, THTPA, TEFM, RASSF9, RPS27, RPS18, ERG28, POLE, ILK, RGR, KRT83, ARMC6, PDIA2, FLJ11710, NAGA, CRYBB2P1, RPS23, GET1,
CCL16, PSIP1, POLQ, CMC2, CENPN, IMPG2, GPR32, LOC100294145, RPL30, NUP188, TRIM48, TEX13B, UBE3B, IBSP, KIAA0586, INTS5, BUB1, EMC9, HMGB1, ZKSCAN3, CCDC106, STIL, FANCG, ATAD5, APOC4,
PARP2, EXO1, COA1, NUP85, MTHFD1, YY1, NPRL2, NEIL3, PLD2, KIF15, SLC10A3, IQSEC2, NELFA, SRR, FRS3, YME1L1, USP19, BRCA1, KCNE2, TARBP2, ZNF76, RPS7, TAF1, FRMD8, KPNA1,
CHRNA10, RALA, HROB, RPA1, RPS10, PHEX, RAD51B, SLC66A1, HAT1, PRORP, NFX1, NCAPG, PIGO, ABHD10, DOCK5, POLA2, MASP1, OTULINL, RPL41, RAD51, HLTF, ABCD1, TTK, TROAP, ANXA7,
TACC3, SARDH, ARL3, SEMA6B, TRGV5, GTF2E1, CD58, OR1F2P, KRTAP5-9, KIAA0509, RPL19, HTR6, NUP205, CEP85, GSTCD, RPS13, RECQL4, CLTC, TBL1Y, DIAPH1, TXNRD2, TUSC2, NEMP1, FKBPL, TRIM66,
SF3A1, TADA2A, CIAO1, NUMB, KIF18A, MBTPS2, SLC25A40, GOLT1B, EEF1AKMT2, TIMELESS, PSPN, KIF4A, DDX23, SLC19A4P, LOC441601, FANCA, MCMBP, CCHCR1, A4GALT, RPS3A, ID2B, GABRG2, KIF2C, FKBP3, BBS10,
HDAC6, RPL23A, RPS4X, STMN1, DARS2, KIF18B, TRAIP, TNK2, GPN3, CCNB2, CMKLR1, RPN1, GEMIN2, PRKAG1, PRAMEF12, ZMIZ2, WDHD1, GLE1, RACGAP1, RPL21, METRN, KCNJ5, ICE2, HUWE1, NEU3,
SUV39H1, ZNF696, SPIDR, CDC25C, RPLP0, MDC1, LIM2, KIF25, HCFC1, HJURP, CSF2RA, HOXB3, OSM, DLX6, KCNC4, RPL7A, CYP2A13, CHRNA6, CCL2, CLDN14, PNP, RFC1, MYCBP, PIK3R5, NAGLU,
RECQL5, WDR5B, RMI1, UBE2NL, RPA3, CGGBP1, RPL32, C1orf159, RPL27, MRPL40, GTSE1, NCAPH2, FURIN, HAUS5, HOXA4, CENPI, TBX6, PDS5A, NUDT6, RPS19, OVOL2, MTHFR, C14ORF56, NEK2, NSL1,
RBBP9, DCLRE1A, KLF17P1, TFIP11, F11, ARHGAP11A, CCKAR, SPAG5, S100A5, INCENP, STAM2, DTL, RUNX2, MAP2K4, RAE1, FAABTP, NCKIPSD, C13ORF41, COQ6, PCNA, ADRA2B, POP4, MAPK1, LOC79999, RPL39

Gene set: AURKA knockdown 96h MCF7
